Gene set: CRCGN008_HEPG2_24H:K05
Species: Homo sapiens
Database: Harmonizome dataset Carcinogenome Chemical Perturbation Carcinogenicity Signatures
Description: n,n-dimethyl-4-aminoazobenzene 2.5 um perturbation at 24 h in HEPG2 (Carcinogenome)
Set type: small molecule perturbation
Association: gene-small molecule perturbation associations by differential expression of gene following small molecule perturbation
Measurement: gene expression by L1000 assay

Increased expression (35):
P4HTM, GSTZ1, CDPF1, HERC6, SSBP2, NOSIP, GPER1, PRR15L, DYRK3, VPS28, GPATCH8, ZNF589, HEBP1, EEF1A2, CCNF, TBP, ADAT1, P2RX4, NME3, SKIC8, RB1, EZH2, SHC1, PSMC6, APEH,
NUDT2, USP7, BIRC2, ANKRD49, SIRT7, CENPX, SMIM5, STXBP2, BNIP1, ANKZF1

Decreased expression (55):
GNAS, ALDH1A1, DNAJB1, TLCD3A, YME1L1, PRPF4, LSM6, OXA1L, AKR1D1, LPA, ATP5F1E, PABPC1, CCNB1, CCNB2, GYS2, AFAP1, SMARCA1, APOF, DDX3Y, KIF5B, GID4, RPN2, CYP2C19, HAO1, GNGT1,
RPL3, HNMT, FBXL12, FAM149A, ZW10, TNFSF15, NLGN4Y, AFM, LSM5, PRODH2, CALM2, MSRB2, SLC2A10, RAB15, ASXL3, CYP3A43, GPR153, RDH16, KCTD20, H3-3A, PLGLB2, MORF4L2, PEX5L, SERPINA10, RPL30,
SBDS, YBX1, PABPC3, C4BPB, NSUN7
